Gene set: alcuronium chloride-4409
Species: Homo sapiens
Database: Harmonizome dataset CMAP Signatures of Differentially Expressed Genes for Small Molecules
Set type: small molecule perturbation
Association: gene-small molecule associations by differential expression of gene following small molecule perturbation
Measurement: gene expression by microarray

Increased expression (100):
AHSP, AIM2, AJAP1, AP4S1, APOE, ASAP3, ASCL1, BAIAP3, BCL6, BLTP1, BLZF1, BORCS6, CACNA1D, CASP2, CDK14, CDK19, CHRND, CLTB, COL4A3, CSF1, CTNS, CYP2C9, DEPDC5, DOCK9, ERO1B,
ETV5, EXOSC2, FBXW10B, FCGR2C, FGFBP1, GABARAPL1, GM2A, GPLD1, HFE, HLA-DPA1, IGF1R, IGKV3-20, IL24, ITPR1, KDM5B, LAMC2, LMAN1, LOC440895, LOC79999, MED25, MGAT5, MLLT10, MRC2, MUC3B, NID1,
NPY, OLFM1, OR52A1, PAX5, PLEKHH3, PML, POU3F4, PRDM1, PTGER2, PTH2R, RARA, RFPL1S, RNF5, RPS2, SEMA4G, SERPINB8, SFI1, SGCD, SH3GL3, SHANK1, SIGLEC7, SLC22A7, SLC39A9, SLC48A1, SLC49A3,
SOCS7, SPTBN2, SRSF7, STOML1, SULT4A1, SVEP1, SWAP70, TBXA2R, TBXT, TCF7L1, TEX14, TGM2, THAP9, TM4SF5, TNFRSF25, TNNT2, TRIM38, UGT2B15, VCAN, VWA5A, XYLB, ZBED4, ZBTB18, ZC2HC1C, ZMAT4

Decreased expression (97):
- ABCC2 (ATP binding cassette subfamily C member 2)
- ADM (adrenomedullin)
- AEN (apoptosis enhancing nuclease)
- AOC2 (amine oxidase copper containing 2)
- AP1S1 (adaptor related protein complex 1 subunit sigma 1)
- ARHGEF17 (Rho guanine nucleotide exchange factor 17)
- B3GNT4 (UDP-GlcNAc:betaGal beta-1,3-N-acetylglucosaminyltransferase 4)
- BAG4 (BAG cochaperone 4)
- BHLHE41 (basic helix-loop-helix family member e41)
- BMERB1 (bMERB domain containing 1)
- BPGM (bisphosphoglycerate mutase)
- C1orf54 (chromosome 1 open reading frame 54)
- CASZ1 (castor zinc finger 1)
- CCDC9 (coiled-coil domain containing 9)
- CDHR2 (cadherin related family member 2)
- CFAP45 (cilia and flagella associated protein 45)
- CIC (capicua transcriptional repressor)
- COPZ2 (coat protein complex I subunit zeta 2)
- CORT (cortistatin)
- CYP17A1 (cytochrome P450 family 17 subfamily A member 1)
- CYP26A1 (cytochrome P450 family 26 subfamily A member 1)
- DDX51 (DEAD-box helicase 51)
- DGKQ (diacylglycerol kinase theta)
- DIXDC1 (DIX domain containing 1)
- DNMT3A (DNA methyltransferase 3 alpha)
- DTX2 (deltex E3 ubiquitin ligase 2)
- ERCC2 (ERCC excision repair 2, TFIIH core complex helicase subunit)
- ERN2 (endoplasmic reticulum to nucleus signaling 2)
- FBXO2 (F-box protein 2)
- FBXO31 (F-box protein 31)
- FBXO46 (F-box protein 46)
- FOXI1 (forkhead box I1)
- GABRB2 (gamma-aminobutyric acid type A receptor subunit beta2)
- GALNT12 (polypeptide N-acetylgalactosaminyltransferase 12)
- GCNT2 (glucosaminyl (N-acetyl) transferase 2 (I blood group))
- GMEB1 (glucocorticoid modulatory element binding protein 1)
- GNG7 (G protein subunit gamma 7)
- GPR3 (G protein-coupled receptor 3)
- GSTM2 (glutathione S-transferase mu 2)
- GUSBP3 (GUSB pseudogene 3)
- HIRA (histone cell cycle regulator)
- HIVEP3 (HIVEP zinc finger 3)
- HOXB2 (homeobox B2)
- HSD17B11 (hydroxysteroid 17-beta dehydrogenase 11)
- HYAL3 (hyaluronidase 3)
- IFIT1 (interferon induced protein with tetratricopeptide repeats 1)
- JMJD4 (jumonji domain containing 4)
- KCNS1 (potassium voltage-gated channel modifier subfamily S member 1)
- KIT (KIT proto-oncogene, receptor tyrosine kinase)
- KLF7 (KLF transcription factor 7)
- KPNA5 (karyopherin subunit alpha 5)
- KREMEN2 (kringle containing transmembrane protein 2)
- LGALS4 (galectin 4)
- LMNB1 (lamin B1)
- LOC100287590
- MAP3K1 (mitogen-activated protein kinase kinase kinase 1)
- MAP9 (microtubule associated protein 9)
- MAST3 (microtubule associated serine/threonine kinase 3)
- MBTD1 (mbt domain containing 1)
- MUC3A (mucin 3A, cell surface associated)
- NDE1 (nudE neurodevelopment protein 1)
- NEUROD1 (neuronal differentiation 1)
- ORAI3 (ORAI calcium release-activated calcium modulator 3)
- PCDHB13 (protocadherin beta 13)
- PCDHB3 (protocadherin beta 3)
- PDE8B (phosphodiesterase 8B)
- PLCXD1 (phosphatidylinositol specific phospholipase C X domain containing 1)
- PLEKHA2 (pleckstrin homology domain containing A2)
- PLEKHF1 (pleckstrin homology and FYVE domain containing 1)
- PMCHL1 (pro-melanin concentrating hormone like 1 (pseudogene))
- POLM (DNA polymerase mu)
- POMT2 (protein O-mannosyltransferase 2)
- RNF126P1 (ring finger protein 126 pseudogene 1)
- RORC (RAR related orphan receptor C)
- RPL23AP32 (ribosomal protein L23a pseudogene 32)
- SAV1 (salvador family WW domain containing protein 1)
- SEMA4A (semaphorin 4A)
- SLC67A1-AS (SLC67A1 antisense RNA)
- SMIM14 (small integral membrane protein 14)
- SNTA1 (syntrophin alpha 1)
- SPRR2B (small proline rich protein 2B)
- ST3GAL5 (ST3 beta-galactoside alpha-2,3-sialyltransferase 5)
- TAB1 (TGF-beta activated kinase 1 (MAP3K7) binding protein 1)
- TAF13 (TATA-box binding protein associated factor 13)
- TAOK1 (TAO kinase 1)
- TARP (TCR gamma alternate reading frame protein)
- TAS2R10 (taste 2 receptor member 10)
- TBC1D17 (TBC1 domain family member 17)
- TMEM120B (transmembrane protein 120B)
- TRIM21 (tripartite motif containing 21)
- TRPV1 (transient receptor potential cation channel subfamily V member 1)
- VASH1 (vasohibin 1)
- ZNF250 (zinc finger protein 250)
- ZNF506 (zinc finger protein 506)
- ZNF532 (zinc finger protein 532)
- ZNF804A (zinc finger protein 804A)
- ZNF862 (zinc finger protein 862)
